Organism: Homo sapiens
Source: Enrichr library LINCS L1000 Chem Pert
Set type: genes differentially expressed after treatment with a drug or compound
Resource: https://clue.io/

Up-regulated or higher (44):
- AKAP13 (A-kinase anchoring protein 13)
- DOCK6 (dedicator of cytokinesis 6)
- ABCA5 (ATP binding cassette subfamily A member 5)
- PRSS23 (serine protease 23)
- HLA-DOA (major histocompatibility complex, class II, DO alpha)
- ANKRD12 (ankyrin repeat domain 12)
- PKIG (cAMP-dependent protein kinase inhibitor gamma)
- SYNE2 (spectrin repeat containing nuclear envelope protein 2)
- PGRMC1 (progesterone receptor membrane component 1)
- ADAMTS8 (ADAM metallopeptidase with thrombospondin type 1 motif 8)
- DGCR6L (DiGeorge syndrome critical region gene 6 like)
- RMC1 (regulator of MON1-CCZ1)
- SNTB2 (syntrophin beta 2)
- RSU1 (Ras suppressor protein 1)
- NUDT21 (nudix hydrolase 21)
- LSM14A (LSM14A mRNA processing body assembly factor)
- AP3S2 (adaptor related protein complex 3 subunit sigma 2)
- DPYSL4 (dihydropyrimidinase like 4)
- C6orf62 (chromosome 6 open reading frame 62)
- LIMCH1 (LIM and calponin homology domains 1)
- DDB2 (damage specific DNA binding protein 2)
- CD81 (CD81 molecule)
- EP300 (EP300 lysine acetyltransferase)
- FUS (FUS DNA/RNA binding protein)
- RASA1 (RAS p21 protein activator 1)
- NFIB (nuclear factor I B)
- CCNL2 (cyclin L2)
- AMOT (angiomotin)
- GINS3 (GINS complex subunit 3)
- CCNF (cyclin F)
- CLN3 (CLN3 lysosomal/endosomal transmembrane protein, battenin)
- NR0B2 (nuclear receptor subfamily 0 group B member 2)
- TIPARP (TCDD inducible poly(ADP-ribose) polymerase)
- IL6ST (interleukin 6 cytokine family signal transducer)
- HOOK2 (hook microtubule tethering protein 2)
- CYP2A7P1 (cytochrome P450 family 2 subfamily A member 7 pseudogene 1)
- SEC61A2 (SEC61 translocon subunit alpha 2)
- WASHC3 (WASH complex subunit 3)
- ICAM3 (intercellular adhesion molecule 3)
- EPS15 (epidermal growth factor receptor pathway substrate 15)
- EHD2 (EH domain containing 2)
- LOC440434
- NUP62 (nucleoporin 62)
- CDC42 (cell division cycle 42)

Down-regulated or lower (61):
MPP3, IDH3B, GJB5, FAM149B1, DHRS7, SH3BP5, SPAG7, EMC7, HTR5A, CHMP6, ZNF10, GPATCH1, AKR1B1, CCDC144A, CCR9, ARL6IP1, MTCL1, HNRNPA3, ANXA11, HDAC6, IQCH, JPT2, SOX11, ZSCAN12, OR10J1,
DDIT4, CDC40, HLF, STAMBP, ATP11A, FFAR2, CA4, LEPR, FUBP1, NMT1, ACTG1, ASIC2, SLC5A6, LYPLA1, HCN2, AIF1, HBB, HNRNPAB, PLS1, KNL1, AQP1, LIMCH1, CARMIL1, MAP1LC3B, ATP6V1C1,
KAZN, ADAMTS7, ITGB3BP, ATXN10, IMPG1, GMCL1, ARHGEF3, IFT74, ARHGAP28, CLDN7, ARHGAP33

Gene set: CPC014 HEPG2 6H-BRD-K49865102-10.0
